Genes Changed In Mural Cells Of zQ175DN Vs WT PMID32681824
Homo sapiens, Enrichr library HDSigDB Human 2021

Study: PMID:32681824
Set type: gene signatures collected for Huntington's disease research
Resource: https://www.hdinhd.org/

Genes (283):
SNTB1, APBA1, RAB24, CSPG4, ROBO2, ANKRD12, CDH18, PDE8B, SSBP3, NKAIN2, HIP1, ITCH, PAN3, GAPVD1, DACH1, PTK7, DCBLD1, CST3, C2CD5, FOXP1, PLP1, ANKHD1-EIF4EBP3, FAM110B, PDZD2, SIRAL1,
SLC4A4, PBX3, TTC14, ATXN10, ARID5B, NCAM2, CACNB2, DGKI, MPPED2, GLRX3, FGF14, GLUD2, ANK2, GABRG3, ROBO1, SYNE1, CALD1, GRIK2, HLF, SYNRG, RUNX1T1, UBC, UBN2, ATP2A2, ST6GAL1,
PLEKHG3, CADM2, SLC32A1, TENM3, UBE3C, MARF1, KANSL1L, PDE8A, BEX2, CDH2, ESYT2, EPHA6, DAAM1, REPS1, MED12L, MAML2, TANC2, BRAF, IGF1R, NLK, AKAP6, CSMD3, STXBP5L, CRTC3, TOP1,
TMBIM6, MAPK1, ATP2C1, ADAP2, LRP1B, INSR, RALYL, PID1, DDX5, PRICKLE1, EIF4A2, DLG2, CRLF3, STAG1, GUCY1A1, PPM1E, NCOA2, SETD5, SMG6, GRIN2A, ITSN2, SIK3, ATP8A2, SERPINI1, KCND2,
PDE10A, UTRN, ZNF407, POLB, GRINA, SCN2A, LMO7, RALGAPA1, GRM7, EPB41L2, SGIP1, PPP2R3A, KANSL1, RBFOX2, CELF2, NDRG4, GPCPD1, NRXN1, ATF7IP, NRXN3, NALCN, YPEL2, VTN, ANK3, CAMSAP2,
CELF1, PCCA, FAM168B, MCAM, RBM5, PARD3B, RBFOX1, MT-ATP6, CEP350, KCNIP4, SMG1, FRY, GPR158, NBEAL1, LIMS1, PCDH9, KIRREL3, HMG20A, TENM2, EIF4G3, SRSF5, NLGN1, MPP7, RPRD1A, KIF5B,
ERC2, DOCK6, GRID2, LAMC1, GALNT13, RGS7BP, RAPH1, ZEB1, MYO6, IL1RAPL1, LHFPL6, MAT2A, CNTN5, KCTD1, RTN3, CSNK1D, SPATA7, ARHGAP29, KAT6B, MYO5A, ANO4, PDE7B, DAAM2, CNTN1, RAB12,
KIAA1958, ARHGEF12, LRRTM4, CACNA1C, FRMPD4, UBR5, PCSK2, TIA1, CRIP2, WLS, ANKHD1, GPR88, GRIA1, GRM5, CSMD1, DDIT4L, KCNMA1, AKT3, ATRX, GALNT1, WASF2, DOCK4, HIPK3, CTNND2, ATP2B2,
GABRB2, UBB, VMP1, CARMIL1, ANKRD17, FARP1, RIMS2, SPARCL1, GRIA2, CHORDC1, KCNQ5, CDH8, PTPRK, ABCF1, DCC, SHROOM2, PTPN4, SEC62, TCF4, SDC2, RIMS1, NRG1, KAT2B, U2SURP, DST,
OGT, ARID1A, MAST4, ITPR2, TTR, ARHGAP31, ATG4B, NRG3, EIF1, LAMA2, SAMD12, CADM1, TMOD3, CD2AP, UBE2H, PPP3CA, CACNA1E, MT-ND4, PRRC2B, PTPRD, ITM2C, NCOA1, DYM, GLUD1, BCAS3,
ADGRL3, PPP6R2, RC3H2, ACBD5, PHACTR1, ITM2B, PENK, ANGPTL2, BEX1, CNTN4, CP, BICC1, RMDN1, LRRC4C, EHBP1, NEGR1, ATP6V0B, ABI2, CBFA2T3, SGCZ, CREBBP, RORA, CKB, STK39, RLF,
ARHGEF11, PLCE1, CCDC141, GTF2I, FAM107B, KALRN, LARGE1, FRMD4A
